Gene list: LJP006 HME1 24H-withaferin-a-10
Species: Homo sapiens
Database: Enrichr library LINCS L1000 Chem Pert
Set type: genes differentially expressed after treatment with a drug or compound
Resource: https://clue.io/

Up-regulated or higher (92):
AQP1, MGP, KRT4, ZFPM2, HSPA1A, STMN2, CXCL11, SCG5, PCP4, ACKR3, MEF2C, HOXB6, UCP2, CRYAB, SULT1A2, FGL2, ST18, HSPB8, IFITM1, HDAC9, CLEC7A, SNCA, FCGR1BP, GPNMB, C9,
PPL, RSAD2, CRISP3, RGS4, FAM30A, GAP43, DOK5, IGKV4-1, IGL, HSPA6, H1-2, KLHL21, IGLJ3, CD200, PCK1, ZNF264, HMOX1, NGRN, CD4, HAMP, CADM1, CD24, SERPINF1, PDE1A, AOC1,
PEX11A, IGFBP5, CLU, IGHM, WT1, IGHD, SPP1, TOX, DENND2D, CXCL10, XIST, ADAMDEC1, ALDH2, MLLT11, DMD, LRRC17, ZSCAN18, IGFBP7, HRG, TNFSF10, IGFBP2, ASPN, CD320, EPHX1, CX3CR1,
PER2, ID3, GCH1, VNN1, IGKV1-5, BTG2, SLPI, BCHE, RGS5, CD84, AOPEP, DEFB1, CCL8, TDO2, TLR4, MATN2, COL3A1

Down-regulated or lower (58):
S100A10, MBNL1, PHLDA1, G0S2, ALCAM, PTMA, MAP4K4, COTL1, FABP4, LPL, TNC, CAP1, LRIG1, LGALS1, ACSL1, PSMA7, CA2, ANXA2P2, PPP3CA, ELP1, AKAP7, MCAM, TGFBR2, MME, DKK1,
SPINK1, PDGFC, ANXA2, STEAP1, ASPH, PXDN, PRKCA, HPGD, PLK1, TCN1, LAMC1, BUB3, TGM2, MARCKSL1, ACTN1, PACSIN2, VCAN, CD36, MACF1, MLEC, TOP2A, CNN3, XYLT1, LXN, LUC7L3,
PALLD, CLTC, GNAS, SCD, CSE1L, ITGA6, KRT81, SOX9
